BRD-K06666320_-666_A375_6.0_h_10.0_um
Homo sapiens, Harmonizome dataset LINCS L1000 CMAP Signatures of Differentially Expressed Genes for Small Molecules

Set type: small molecule perturbation
Association: gene-small molecule associations by differential expression of gene following small molecule perturbation
Measurement: gene expression by L1000 assay

Increased expression (136):
- 1060P11.3
- ABAT (4-aminobutyrate aminotransferase)
- ACKR3 (atypical chemokine receptor 3)
- ADAM8 (ADAM metallopeptidase domain 8)
- ADIRF (adipogenesis regulatory factor)
- ADO (2-aminoethanethiol dioxygenase)
- ALB (albumin)
- ANKRD10 (ankyrin repeat domain 10)
- ANPEP (alanyl aminopeptidase, membrane)
- AQP1 (aquaporin 1 (Colton blood group))
- ATP6V1D (ATPase H+ transporting V1 subunit D)
- BCL6 (BCL6 transcription repressor)
- BEX4 (brain expressed X-linked 4)
- BIRC2 (baculoviral IAP repeat containing 2)
- BIRC3 (baculoviral IAP repeat containing 3)
- BNIP3 (BCL2 interacting protein 3)
- BPI (bactericidal permeability increasing protein)
- C3 (complement C3)
- C5orf15 (chromosome 5 open reading frame 15)
- CA1 (carbonic anhydrase 1)
- CA2 (carbonic anhydrase 2)
- CAV1 (caveolin 1)
- CCL2 (C-C motif chemokine ligand 2)
- CCL20 (C-C motif chemokine ligand 20)
- CCL8 (C-C motif chemokine ligand 8)
- CEACAM8 (CEA cell adhesion molecule 8)
- CHMP2A (charged multivesicular body protein 2A)
- CLC (Charcot-Leyden crystal galectin)
- COL11A1 (collagen type XI alpha 1 chain)
- CRIP2 (cysteine rich protein 2)
- CSF2 (colony stimulating factor 2)
- CSF2RB (colony stimulating factor 2 receptor subunit beta)
- CTSK (cathepsin K)
- CTSS (cathepsin S)
- CX3CL1 (C-X3-C motif chemokine ligand 1)
- CXCL10 (C-X-C motif chemokine ligand 10)
- CXCL2 (C-X-C motif chemokine ligand 2)
- CXCL3 (C-X-C motif chemokine ligand 3)
- CXCL5 (C-X-C motif chemokine ligand 5)
- CXCL8 (C-X-C motif chemokine ligand 8)
- DDIT4 (DNA damage inducible transcript 4)
- DEFA4 (defensin alpha 4)
- DUSP4 (dual specificity phosphatase 4)
- EEF1A2 (eukaryotic translation elongation factor 1 alpha 2)
- EGR2 (early growth response 2)
- EGR3 (early growth response 3)
- ELOVL5 (ELOVL fatty acid elongase 5)
- FGFR3 (fibroblast growth factor receptor 3)
- FKBP1B (FKBP prolyl isomerase 1B)
- FLNB (filamin B)
- FN1 (fibronectin 1)
- FOLR1 (folate receptor alpha)
- G0S2 (G0/G1 switch 2)
- GDF15 (growth differentiation factor 15)
- GSTM3 (glutathione S-transferase mu 3)
- H1-2 (H1.2 linker histone, cluster member)
- H2AC6 (H2A clustered histone 6)
- H2BC12 (H2B clustered histone 12)
- H2BC5 (H2B clustered histone 5)
- HBB (hemoglobin subunit beta)
- HBEGF (heparin binding EGF like growth factor)
- HILPDA (hypoxia inducible lipid droplet associated)
- HLA-B (major histocompatibility complex, class I, B)
- HLA-DQA1 (major histocompatibility complex, class II, DQ alpha 1)
- ICAM1 (intercellular adhesion molecule 1)
- IGFBP5 (insulin like growth factor binding protein 5)
- IL1B (interleukin 1 beta)
- IL1RN (interleukin 1 receptor antagonist)
- IL32 (interleukin 32)
- IL6 (interleukin 6)
- INHBA (inhibin subunit beta A)
- KDELR2 (KDEL endoplasmic reticulum protein retention receptor 2)
- KRT23 (keratin 23)
- LIF (LIF interleukin 6 family cytokine)
- LPL (lipoprotein lipase)
- LST1 (leukocyte specific transcript 1)
- LTB (lymphotoxin beta)
- LYZ (lysozyme)
- MAFF (MAF bZIP transcription factor F)
- MAP3K8 (mitogen-activated protein kinase kinase kinase 8)
- MICAL2 (microtubule associated monooxygenase, calponin and LIM domain containing 2)
- MIR22HG (MIR22 host gene)
- MS4A3 (membrane spanning 4-domains A3)
- MSLN (mesothelin)
- MSRA (methionine sulfoxide reductase A)
- MTMR11 (myotubularin related protein 11)
- MYC (MYC proto-oncogene, bHLH transcription factor)
- NADK (NAD kinase)
- NFKBIA (NFKB inhibitor alpha)
- NR4A2 (nuclear receptor subfamily 4 group A member 2)
- NRGN (neurogranin)
- OPTN (optineurin)
- PCK1 (phosphoenolpyruvate carboxykinase 1)
- PDGFRL (platelet derived growth factor receptor like)
- PENK (proenkephalin)
- PHLDA2 (pleckstrin homology like domain family A member 2)
- PLAT (plasminogen activator, tissue type)
- PLAU (plasminogen activator, urokinase)
- PLAUR (plasminogen activator, urokinase receptor)
- PLBD1 (phospholipase B domain containing 1)
- PMAIP1 (phorbol-12-myristate-13-acetate-induced protein 1)
- PRR7 (proline rich 7, synaptic)
- PSPH (phosphoserine phosphatase)
- PTGS1 (prostaglandin-endoperoxide synthase 1)
- PTX3 (pentraxin 3)
- RELB (RELB proto-oncogene, NF-kB subunit)
- RGCC (regulator of cell cycle)
- RIOK3 (RIO kinase 3)
- RIPK2 (receptor interacting serine/threonine kinase 2)
- RRAD (RRAD, Ras related glycolysis inhibitor and calcium channel regulator)
- RSL1D1 (ribosomal L1 domain containing 1)
- S100A12 (S100 calcium binding protein A12)
- SCUBE2 (signal peptide, CUB domain and EGF like domain containing 2)
- SDC4 (syndecan 4)
- SELE (selectin E)
- SERPINA1 (serpin family A member 1)
- SERPINA3 (serpin family A member 3)
- SLC39A6 (solute carrier family 39 member 6)
- SLC4A4 (solute carrier family 4 member 4)
- SLC67A1 (solute carrier family 67 member 1)
- SMAD3 (SMAD family member 3)
- SNN (stannin)
- SOD2 (superoxide dismutase 2)
- SPON1 (spondin 1)
- STC1 (stanniocalcin 1)
- STC2 (stanniocalcin 2)
- TFPI2 (tissue factor pathway inhibitor 2)
- TMOD1 (tropomodulin 1)
- TNFAIP2 (TNF alpha induced protein 2)
- TNFAIP3 (TNF alpha induced protein 3)
- TNFAIP6 (TNF alpha induced protein 6)
- TNFRSF10B (TNF receptor superfamily member 10b)
- TNIP1 (TNFAIP3 interacting protein 1)
- TNNT1 (troponin T1, slow skeletal type)
- UCHL1 (ubiquitin C-terminal hydrolase L1)
- VCAM1 (vascular cell adhesion molecule 1)

Decreased expression (65):
ATP1B1, AURKA, AUTS2, BLCAP, C7, CASP6, CCNA2, CCNE2, CD58, CEACAM5, CEBPZ, CITED2, CTSH, DDX17, DKFZP586I1420, DKK1, EED, EIF5, FANCL, FZD7, GRWD1, GTPBP8, HMGCS1, HOXC6, HPGD,
HSPA8, IDI1, KEAP1, KIF2C, LAMB1, LBR, MAPKAPK2, MCAM, MEIS2, MREG, MRPS2, MSH6, NAT1, NOP56, NR2F2, PCNA, PDHX, PHACTR2, PLIN2, PRKCD, PRPF4, RPS6KA1, S100A7, SDC1, SNX11,
SRSF2, SRSF3, SRSF7, ST6GALNAC5, STAT4, TARP, TBC1D4, TENT5C, TFAP2C, TIPARP, TLE1, TSEN2, TUBB4B, TXLNA, ZWILCH
